Gene list: Shsrc-1 Shnt Tamoxifen Ly2 GSE99647 1
Species: Homo sapiens
Database: Enrichr library RNAseq Automatic GEO Signatures Human
Study: GSE99647
Set type: genes differentially expressed between conditions of a GEO RNA-seq study

Up-regulated or higher (249):
ABCB4, ABCB6, ABCC2, ABCC3, ABCD1, AC005336.4, AC007325.2, AC090094.1, ACSS1, ADAMTS1, ADAMTS20, ADD3, AKR1C1, AKR1C2, AKR1C3, ALDH1A3, ALDH3B1, ANKZF1, APAF1, ARHGEF38, ASPH, ATP2B4, ATXN1, B3GNT3, BAG2,
BCAN, BCCIP, BDKRB2, C5, CATSPER4, CD163L1, CDC42EP3, CDK18, CDK6, CEACAM19, CHST11, CIB2, CLCF1, CLIP4, CNTN1, CPAP, CPLX2, CRISPLD2, CROT, CRYBG1, CSAG1, CYP1B1, CYP4F11, DGKD, DHTKD1,
DOK7, DUSP4, E2F7, EDN1, ELFN2, ENGASE, EPAS1, EPHA4, ERMP1, FAM110C, FAM114A1, FAM133A, FOSL1, FRA10AC1, FRMD4A, FTL, GABPB2, GALNT6, GATM, GBA3, GBP2, GFRA2, GJB2, GLIPR1, GNB4,
GPAT3, GPC2, GPNMB, GPR37L1, GPX2, GRHL1, HHIPL2, HSPA12A, IFI27, IFITM1, IFITM10, IGF2, IKBKE, IL6R, INHBB, IPMK, IRS1, ITGA2B, ITM2A, ITPRID2, JAKMIP3, KCNH5, KCNN4, KIAA1217, KITLG,
KLF5, KLK1, KMT2E, KYNU, L1CAM, L3HYPDH, LAMB1, LCOR, LGALS3BP, LGR4, LRP1B, LRRC69, LRRFIP1, LYN, MAGEA12, MAGEA3, MAT1A, MDGA1, MEGF6, MFNG, MICALL2, MLLT10, MPP3, MPZL2, MTMR11,
MYO18A, MYOF, NAPEPLD, NBPF10, NCAM2, NCOA1, NEBL, NEK3, NFIA, NFKB2, NOTUM, NOXA1, NPC1L1, NPR3, NPY1R, NR4A1, NRBP2, NSUN5P2, NT5C2, OAS1, OAS2, OAS3, OLFML2A, OSGIN1, PAWR,
PCDHGA6, PDE4B, PDZD2, PEG10, PILRB, PLA2G3, PLAUR, PLCH1, PLD1, PRODH, PTAFR, PTPN12, PTPRJ, PXDN, PYROXD2, RAP1GAP, RAPGEF3, RBM24, RDX, RET, RFPL1, RIPK3, RND3, RP11-295K3.1, RP11-443P15.2,
RPL7P4, S100A14, S1PR3, SACK1A, SAMD8, SCIN, SDC1, SDHAF3, SEC31B, SEPTIN6, SERHL2, SGCE, SHC4, SLC12A2, SLC12A7, SLC5A8, SLC6A14, SLC6A6, SLC7A11, SLC9D1, SMARCA1, SORL1, SOX13, SPATA13, SPTBN5,
SSX2, SSX2B, SSX3, SSX6P, STAG3, STARD13, SUSD3, SYNM, SYNPO2, TACC2, TDRD1, TENM3, TEX14, TFAP2A, TGFBR3, TINCR, TM4SF5, TMC5, TMEM45B, TNFRSF18, TNFSF15, TNKS2, TRGV9, TRHDE, TRIM14,
TRIM3, TRIM56, TRIM6, TRPS1, TSKU, TSNARE1, TUBA3C, TUBA4A, TXLNB, TXNRD1, UBL3, UGDH, UGT1A1, UGT1A6, UGT1A7, UHRF2, UNC13D, VAV3, VSIG10, WHRN, ZCWPW1, ZNF251, ZNF300, ZNF750

Down-regulated or lower (250):
ST6GALNAC6, SLC25A21, IMPDH2, BACC1, RPS6KA2, CYB5A, MAOA, MMP16, ME2, TMEM178B, APOA1, CXXC1, ARK2N, LARS2, BTD, UNC5B, RPRM, CYFIP2, H2AC20, SLC7A2, ZNF18, B4GALNT3, GABBR2, ARG2, PRR3,
HLA-DQB1, KRT32, NUDT11, ATP8B2, THBS1, LRRC75A, RNF43, CYP26B1, TPGS2, PMP22, AC084219.2, NRXN1, BRINP2, NXF2B, ST3GAL5, GSTZ1, ADNP2, DPYSL3, SPEG, HSPA6, SLC43A2, COL12A1, ZFAT, RASD1, CXCL12,
SMIM22, CKB, MYZAP, MAGI1, FUT8, MTUS2, VCAM1, HEG1, YPEL2, SOBP, MXRA7, RP11-40A7.2, TNFRSF11A, FCGR2B, HLA-DRB6, LDOC1, SMAD6, SAYSD1, DCAF8L1, GSTM3, RP11-248C1.3, TSPYL4, PNMA2, PARP3, LDLRAD4,
MBD2, ATP5F1A, KIF5C, SETBP1, PRKD1, HSPA7, SPSB4, NR2F2, RAB39B, SMAD4, SLC66A2, CA8, TIMP3, ZNF287, CDV3, LRIG1, KCNQ5, PDZK1, S100A9, VASH1, ZNF853, ANTXR1, AXIN2, MYO16, SERPINA11,
NHLH2, ATP8A2, PRAF2, CENPV, KCNK5, NUPR1, WFDC2, RBFA, EOMES, MAGEH1, IGFL1, BCL2, TMEM231, PRCP, SESN2, NKAIN1, FCRLB, RNF145, TXNL4A, DNAJC22, JPH4, POMGNT2, HBA1, GDF11, BMF,
LRP2, TRIB2, MAGED4B, SKA1, PTGR3, MOCOS, CCDC74A, DNAJC6, FYN, AOX1, NAALADL2, CLSTN2, TSHZ1, CRMP1, CCND1, MAGEB1, WWC1, KLHL29, FGFBP2, RAB30, AMPH, C17orf58, ITPK1, ARNT2, PKIG,
PTGER4, LRRN1, TRAV30, GFRA1, MYB, CNDP2, SERPINE2, EML1, MAGEA1, CPE, TULP3, GRHL3, GNG10, TMTC2, DDIT4, ELP2, PCK2, OPN3, ANK2, NTRK2, RANGRF, BGN, BTG2, SOWAHB, SLC24A3,
RCAN2, KCTD11, BEX5, ZNF80, BFSP2, GPT2, FCGR2C, FBXO25, KRT13, EPB41L2, POU3F2, SERPINA1, HLA-DRB1, MAGED4, GALNT16, JPH1, GPR27, RP11-119H12.4, ELAPOR1, KCNJ8, PHLDA1, EPG5, RERG, ZSCAN18, DUSP2,
NLGN4X, PMAIP1, SHISA2, FAM171A1, RIMS4, PSAT1, TMEM64, ARHGAP44, SLC39A6, CITED2, RPRD1A, NIBAN1, PIK3R3, PGBD5, CERK, BEX2, PTGES, RTN1, MGP, MED12L, MEX3C, FRMPD3, PLEKHS1, JPH3, JAKMIP2,
NUP210L, NECAB1, ENHO, NDRG2, TUBB2B, DTNA, NXF2, TRAV38-1, AGR3, EPHB1, ATP4A, ZNF585B, AGR2, XYLT1, CALCR, FHL1, SOCS3, STC2, CCDC74B, BMERB1, CTDP1, SDK1, TXNL1, STC1, BMP7
